AC-91-AV48_0.01uM
Homo sapiens, Harmonizome dataset NIBR DRUG-seq U2OS MoA Box Gene Expression Profiles

Dose=0.01uM (Novartis)

Set type: drug perturbation
Association: gene-drug perturbation associations by differential expression of gene following drug perturbation
Measurement: gene expression by RNA-seq

Increased expression (6):
AKR1B15, UBA52, SERP1, RPL18, COX8A, TIMP1

Decreased expression (14):
SLC25A21, LRRC37B, PKIB, UAP1, SRSF8, RPL11, SRP54, TM2D2, FYTTD1, FTH1, MAGEF1, PRMT6, DNAJB6, RRM2
